Organism: Homo sapiens
Source: Harmonizome dataset LINCS L1000 CMAP Chemical Perturbation Consensus Signatures
Set type: small molecule perturbation
Association: gene-small molecule associations by differential expression of gene following small molecule perturbation
Measurement: gene expression by L1000 assay

Increased expression (246):
PCDHA2, SCGN, NAP1L3, POLR3B, UPF2, FKBP15, ZNF345, TXNL4B, TRIB3, DGKB, INPP5A, MROH9, TCEAL2, PDS5B, LIN37, PNLIP, CXCL10, PRUNE2, ADA, RPS10, TNRC6B, PKD1, ZNF423, MYT1L, RAI2,
CEP72, TRIM24, RPP38, DFFB, ZNF34, CXCL9, GLT8D1, LGR4, FABP2, USP16, LIG4, WASF3, PIAS4, IAPP, MACROH2A1, GNRHR, SNAP91, ATP5F1B, KCNB1, SULF1, SORL1, KIAA0586, RIMBP2, IL1RAPL1, STK38L,
NIT1, JCAD, NUMB, ARID3A, PIK3R1, BBS7, ITGB3, ELF2, NR1I2, SLC9D1, SEPTIN6, DUSP22, CCDC28B, NR3C2, RNF19B, PPP1R12A, BAHCC1, CADPS, BPTF, CAMTA1, ASPN, NIN, TNFSF9, HIGD2A, KANSL1L,
TBCB, SLC4A1AP, DCUN1D2, ATXN1, PRRC1, SVIL, AJAP1, SMIM7, SYN3, DOK4, MIA2, ZNF668, RIC8B, LRCH1, RYR2, E2F8, WASL, NNAT, ARHGAP26, RAB11FIP2, TAS2R16, APC, CCNA1, MMP1, FGF12,
TNFAIP6, HOXC6, TOPORS, DUSP26, POLR1F, SYCP1, TMEM35A, CCL20, ZNF254, ZNF232, DNAJC6, LMO7, ASMT, NECAP1, ELMO1, KIN, DNM3, EPM2A, CRNKL1, CLIP3, ERBB4, YARS2, TCEAL4, LMCD1, WDR37,
MYO1D, SPP1, NDUFAF5, H2AZ2, PLCB4, WT1, CBX4, LGR5, OTUD3, CPA1, STMN2, TMEM186, CUL2, CNOT4, LRP6, YRDC, LIPG, SCARF1, RNF103, MYH8, LILRA3, TOX3, TARDBP, RAD21L1, DIAPH1,
PCF11, MORF4L2, ARHGAP17, AGTPBP1, RSAD2, SHISAL1, HEXIM1, AGTR2, ZSWIM1, WASHC5, LRRC32, MFAP5, ARPP21, EIF4G3, ATF7IP, BRD8, SELP, KCNN2, HAND1, FNBP1, DESI1, NUP133, KCNJ14, SHOC2, AKR1A1,
TTC33, TAC3, SYT11, PLCL1, ARID4B, ARID4A, CD300C, DCAF6, PTTG1, PTPRN, RPH3A, RFX7, TSHB, NEDD8, SRPK3, IL26, FCHSD2, MYF5, FXR1, LCOR, SLC38A10, BCL11B, CXCL11, TDRD7, IFT20,
FXR2, DRD1, ARGLU1, FKRP, NR1H3, PADI4, MORC1, ZSCAN32, HAUS6, PPFIA1, TCEAL9, SLC44A1, GATA6, RARS1, MFAP1, GNPDA1, PDZRN4, IRF9, PDHX, SERINC5, PHACTR1, MMRN1, KCNAB1, ZNF571, RGS3,
MAP2K5, FOXA1, ZMIZ1, LRRC2, TRAF6, IGSF6, MINDY2, CELF2, SPATA7, DNAJB4, RALA, ZFYVE26, KIAA1549L, CDK5R2, WIPF2, PIKFYVE, EEF1A2, SNX27, LNPEP, ZNF292, SLC38A2

Decreased expression (300):
SCNN1B, PFKFB4, CD1A, ARHGEF5, GPAA1, YIPF2, PHKG1, GPRC5B, FZD8, DNASE1L2, DKK4, OBSCN, TYRP1, C6orf15, CNTN2, ACSF2, FRAS1, MTHFR, POLR1E, TPSD1, DCHS2, SLC6A7, ERVMER34-1, MAP3K19, VGLL1,
FCGBP, CRYBB3, ADAT1, ENOSF1, SLC5A2, PXMP4, WWC1, NUP43, MAP3K10, FRMD1, C1QL1, PLA2G4A, AQP6, ADGRA3, OR1F2P, RUSF1, GPR173, PNMT, IFNB1, TFCP2L1, GATA1, TBC1D22A, PCDHB1, CAV2, RAMP3,
LCN1, TMSB10, HROB, SYK, COQ4, NAP1L4, CIDEA, STRA6, RANBP17, PTMA, ADPRH, SUMO3, GPR143, MKS1, HDAC11, RTL8A, PODNL1, IL36R, TWIST1, LINC01565, KIR2DL1, PTPA, PPIEL, EZR, AMHR2,
KCNE2, DUOX1, HYI, BUD23, TRIM45, ZNF358, CACNA1F, ADAMTSL4, SEMA6D, SLC25A24, PHF10, NFIC, GGTLC1, XPO6, ABCC3, JPH2, PRKD3, SMPD2, GPRC5A, FZD9, F3, NECAB3, IL17RC, KANSL3, TAF6L,
ADGRB1, ADAM11, RNASE1, TP53TG1, GPD1, FGF6, APOL5, BMP4, WDR4, CRHR2, GPR37, KCNJ9, BTNL8, LETM1, PPCS, FGF3, DLX4, SOX21, ABCA5, FAM215A, NCK2, SLC1A7, SLC13A2, NPFFR1, GABRP,
NAAA, ALDH3A1, OSBPL7, DCLRE1A, PCDHGA9, CDK16, TSN, METTL9, DCUN1D4, IDH3G, DPM2, BAZ1A, EDN3, AP1B1, PSCA, THNSL2, CADM3-AS1, FGF20, TMEM223, RHOD, TBC1D5, HTR1D, PFKFB1, GJC2, HOXB1,
DCT, RASGRF1, KCNK7, EEF1AKMT2, ANKRD40, HTR1B, OSBP2, KLF3, KANK2, AQP5, GTF3C2, MUC5AC, CCND3, MSRA, SCAMP2, RBMX, LY6G6C, MTMR2, TRPV4, DNAAF1, ALX3, NBR2, DIMT1, COX5A, APOBEC3C,
CST6, LHX2, ARSD, CHRM4, ADGRL3, CAPN3, ST3GAL4, RDH16, ZBTB24, TLX1, HNRNPD, LENEP, GRIA1, CCT5, RPL23AP32, DLEC1, FLVCR2, CC2D1A, TAPT1, RBPJL, NUP107, RNASET2, NDOR1, C1orf56, CPM,
TYR, HAAO, FRMD4A, TAOK1, LINC03124, ERN2, PDGFC, CD209, CCDC33, TXNRD3, CAMK1, SPMAP2, USP39, NCR2, TREM2, EDA2R, CD302, RAMP2, SDC4, ATP4A, TFPI2, ODF1, MTRR, STAB2, OXCT2,
FGD1, PRLH, PARP3, TREML2, DNAAF8, KMT2D, KCNF1, NPPC, LHX5, TEX13B, SLC35D2, PRAMEF11, GPRIN2, GUCY1B2, LORICRIN, CLN6, LUZP4, POGLUT1, KRT33B, PTCH2, PIWIL2, ABCA4, SMARCA5, CACFD1, PAX1,
RPL3L, TMBIM4, RGS6, CTNNA3, PRPF40A, STAMBP, HEATR6, CD1B, SPINK5, DHX58, GAS8-AS1, TRAPPC9, DMBT1, PDCD1, GDPD3, NOD1, ACE, PDCD2, GJB4, AQP2, KLHL11, YWHAB, GRIN1, ELOVL1, MLN,
ZNF76, TMEM63A, IL36A, PGAP6, CA6, USP46, SLC35F6, BDNF, CRIP1, RHOG, C1QTNF1, ATP13A1, MPPE1, CDKL2, DNAH3, DRC4, THBS3, MCPH1, CYP2U1, POU3F3, LBR, RNF24, USP10, TMEM185B, TCF12

Gene set: BRD-K06398048
